Thymol_HepG2/C3A
Homo sapiens, Harmonizome dataset Tahoe Therapeutics Tahoe 100M Perturbation Atlas

Thymol perturbation in HepG2/C3A cell line (Tahoe Therapeutics)

Set type: drug perturbation
Association: gene-drug perturbation associations by differential expression of gene following drug perturbation
Measurement: gene expression by RNA-seq

Increased expression (100):
IGF2, IGFBP1, SERPINA1, ATXN1, SVIL, SAMD4A, PDLIM5, ERRFI1, GBE1, PLCB1, DCBLD2, IGF2BP2, HMGA1, ROBO1, HIVEP2, MBNL1, FNDC3B, CRIM1, TFPI, NEDD9, MAP4K3, MBNL2, DTNA, DLC1, GK,
ANXA5, HSP90AA1, SBF2, ARIH1, AHR, PTTG1IP, CCL20, ZNF292, PAWR, SLC41A2, FAM13A, STK17A, KYNU, FMNL2, NEDD4L, PLOD2, AGAP1, TIMP1, RASA2, TRIO, ITCH, ZFAND3, WWTR1, EPS8, RASGRF2,
ABTB2, ENO1, KMT2E, BHLHE40, ARID4B, EXT1, HSPA5, SLC2A3, PARD3, ITGA2, HERC4, OSBPL10, FTH1, P4HA1, MYO6, FAT1, NR3C1, IMMP2L, SCAF11, AKAP13, AKAP9, ENAH, IBTK, LRRFIP1, NDRG1,
RBPJ, WWC2, NFAT5, ESYT2, UBE2R2, BAIAP2L1, PALLD, RNF145, RAI14, RPL5, VEGFA, SPATS2L, RUNX1, WDFY2, FOXP1, TRIM33, TBC1D8, VPS13B, PTK2, PSMD14, ARHGAP21, CTNNAL1, RABGEF1, LRRC1, FAM107B

Decreased expression (100):
- APOB (apolipoprotein B)
- C3 (complement C3)
- TMSB10 (thymosin beta 10)
- APOA2 (apolipoprotein A2)
- SERPINE1 (serpin family E member 1)
- RBM39 (RNA binding motif protein 39)
- MDM2 (MDM2 proto-oncogene)
- PEG3 (paternally expressed 3)
- STAT1 (signal transducer and activator of transcription 1)
- SDC4 (syndecan 4)
- MYH9 (myosin heavy chain 9)
- NKD1 (NKD inhibitor of Wnt signaling pathway 1)
- PDGFB (platelet derived growth factor subunit B)
- FN1 (fibronectin 1)
- RPS21 (ribosomal protein S21)
- SCD (stearoyl-CoA desaturase)
- GPC3 (glypican 3)
- HSP90B1 (heat shock protein 90 beta family member 1)
- NPM1 (nucleophosmin 1)
- RPL11 (ribosomal protein L11)
- PTMA (prothymosin alpha)
- RIGI (RNA sensor RIG-I)
- CANX (calnexin)
- TRIM26 (tripartite motif containing 26)
- GPAM (glycerol-3-phosphate acyltransferase, mitochondrial)
- EGR1 (early growth response 1)
- MAP4K4 (mitogen-activated protein kinase kinase kinase kinase 4)
- MBNL3 (muscleblind like splicing regulator 3)
- TM9SF3 (transmembrane 9 superfamily member 3)
- RRBP1 (ribosome binding protein 1)
- TPT1 (tumor protein, translationally-controlled 1)
- RPS12 (ribosomal protein S12)
- CLTC (clathrin heavy chain)
- RNF213 (ring finger protein 213)
- APLP2 (amyloid beta precursor like protein 2)
- APOE (apolipoprotein E)
- ISG15 (ISG15 ubiquitin like modifier)
- RPL3 (ribosomal protein L3)
- GPC6 (glypican 6)
- RPL26 (ribosomal protein L26)
- DNAH17 (dynein axonemal heavy chain 17)
- RPS2 (ribosomal protein S2)
- AMBP (alpha-1-microglobulin/bikunin precursor)
- GMDS (GDP-mannose 4,6-dehydratase)
- AHNAK (AHNAK nucleoprotein)
- A2M (alpha-2-macroglobulin)
- RPL9 (ribosomal protein L9)
- HNRNPH1 (heterogeneous nuclear ribonucleoprotein H1)
- CP (ceruloplasmin)
- SEPTIN9 (septin 9)
- LYZ (lysozyme)
- CTSB (cathepsin B)
- HNRNPA1 (heterogeneous nuclear ribonucleoprotein A1)
- PAPOLA (poly(A) polymerase alpha)
- EIF4G2 (eukaryotic translation initiation factor 4 gamma 2)
- MT1X (metallothionein 1X)
- MAPK13 (mitogen-activated protein kinase 13)
- RPL23 (ribosomal protein L23)
- ABCA5 (ATP binding cassette subfamily A member 5)
- UBE2D2 (ubiquitin conjugating enzyme E2 D2)
- CFB (complement factor B)
- WNK1 (WNK lysine deficient protein kinase 1)
- ABTB3 (ankyrin repeat and BTB domain containing 3)
- RPS19 (ribosomal protein S19)
- MX2 (MX dynamin like GTPase 2)
- RPL4 (ribosomal protein L4)
- IFI6 (interferon alpha inducible protein 6)
- RNASET2 (ribonuclease T2)
- FBF1 (Fas binding factor 1)
- DHRS3 (dehydrogenase/reductase 3)
- H1-0 (H1.0 linker histone)
- TUFT1 (tuftelin 1)
- CALD1 (caldesmon 1)
- RPL19 (ribosomal protein L19)
- EIF2AK2 (eukaryotic translation initiation factor 2 alpha kinase 2)
- DSPP (dentin sialophosphoprotein)
- SCN9A (sodium voltage-gated channel alpha subunit 9)
- PARP14 (poly(ADP-ribose) polymerase family member 14)
- EEF1A1 (eukaryotic translation elongation factor 1 alpha 1)
- NFKBIA (NFKB inhibitor alpha)
- ITGB1 (integrin subunit beta 1)
- ICAM1 (intercellular adhesion molecule 1)
- SET (SET nuclear proto-oncogene)
- SLC38A2 (solute carrier family 38 member 2)
- JUN (Jun proto-oncogene, AP-1 transcription factor subunit)
- PROS1 (protein S)
- EIF1 (eukaryotic translation initiation factor 1)
- PRRC2B (proline rich coiled-coil 2B)
- PEG10 (paternally expressed 10)
- SLC16A3 (solute carrier family 16 member 3)
- SLC6A14 (solute carrier family 6 member 14)
- ENO2 (enolase 2)
- RPL38 (ribosomal protein L38)
- SDC2 (syndecan 2)
- LMCD1 (LIM and cysteine rich domains 1)
- SRSF11 (serine and arginine rich splicing factor 11)
- LARP4B (La ribonucleoprotein 4B)
- HNRNPDL (heterogeneous nuclear ribonucleoprotein D like)
- MT2A (metallothionein 2A)
- ATP5F1B (ATP synthase F1 subunit beta)
